Organism: Homo sapiens
Source: Enrichr library LINCS L1000 Chem Pert
Set type: genes differentially expressed after treatment with a drug or compound
Resource: https://clue.io/

Up-regulated or higher (16):
ACOX1, ADCY2, ALDH3A1, ALOX5AP, APOOL, ATP2A3, ATXN2L, BMP3, CD47, CRAT, IGLV2-23, KLK3, NPHP4, PTPRC, TFDP1, TJP1

Down-regulated or lower (39):
- RREB1 (ras responsive element binding protein 1)
- ANXA11 (annexin A11)
- DHRS2 (dehydrogenase/reductase 2)
- APEH (acylaminoacyl-peptide hydrolase)
- DOCK6 (dedicator of cytokinesis 6)
- TICAM1 (TIR domain containing adaptor molecule 1)
- MOG (myelin oligodendrocyte glycoprotein)
- CRY2 (cryptochrome circadian regulator 2)
- ZSCAN18 (zinc finger and SCAN domain containing 18)
- MRPS16 (mitochondrial ribosomal protein S16)
- MAB21L1 (mab-21 like 1)
- PMS2P3 (PMS1 homolog 2, mismatch repair system component pseudogene 3)
- CIAO3 (cytosolic iron-sulfur assembly component 3)
- CYP2E1 (cytochrome P450 family 2 subfamily E member 1)
- KRT31 (keratin 31)
- P2RY13 (purinergic receptor P2Y13)
- BCL2L1 (BCL2 like 1)
- ZNF329 (zinc finger protein 329)
- SOX11 (SRY-box transcription factor 11)
- IKBKE (inhibitor of nuclear factor kappa B kinase subunit epsilon)
- OXA1L (OXA1L mitochondrial inner membrane insertase)
- CTSE (cathepsin E)
- ABCD3 (ATP binding cassette subfamily D member 3)
- PIN1 (peptidylprolyl cis/trans isomerase, NIMA-interacting 1)
- APLNR (apelin receptor)
- RNF19A (ring finger protein 19A, RBR E3 ubiquitin protein ligase)
- LGMN (legumain)
- RFPL2 (ret finger protein like 2)
- FGA (fibrinogen alpha chain)
- GHITM (growth hormone inducible transmembrane protein)
- ZNF232 (zinc finger protein 232)
- RPA1 (replication protein A1)
- ASB4 (ankyrin repeat and SOCS box containing 4)
- CDC27 (cell division cycle 27)
- SPINK2 (serine peptidase inhibitor Kazal type 2)
- ZSCAN2 (zinc finger and SCAN domain containing 2)
- RAI14 (retinoic acid induced 14)
- SSTR3 (somatostatin receptor 3)
- DNAH17 (dynein axonemal heavy chain 17)

Set: CPC014 PHH 24H-bl-077-10.0
